Organism: Homo sapiens
Source: Harmonizome dataset Tahoe Therapeutics Tahoe 100M Perturbation Atlas
Set type: drug perturbation
Association: gene-drug perturbation associations by differential expression of gene following drug perturbation
Measurement: gene expression by RNA-seq

Increased expression (100):
ASPH, EXT1, SMAD3, MYH9, ITGA2, DCBLD2, TRIO, SFTPA2, SVIL, ZC3HAV1, DST, GRB10, LRMDA, CRIM1, NHS, SPTBN1, OSMR, FNDC3B, TMEM156, MLPH, GALNT2, YWHAZ, DYNC1H1, PLCB1, RNF213,
HIVEP2, YWHAE, KCNMA1, AHR, LOC112694756, ACTN4, AHNAK2, KDM3A, ABL2, ZNF217, MAP4K4, H1-0, AHNAK, RASAL2, PLEC, SQSTM1, LTBP1, APP, PITPNC1, AGAP1, ASAP1, VCL, LOXL2, NR3C1, HNRNPH1,
NTN4, ATXN1, CDH11, YBX3, IL6ST, PDLIM5, FLNA, HSPA8, ATP2B1, GLIS3, MACF1, RPH3AL, NPAS2, NRP1, LMNA, WWOX, CORO1C, PDE4D, TMEM131, EMP1, SMURF2, STAT1, FHIT, ELL2, HIF1A,
PPFIBP1, PARP14, SLC6A6, WWTR1, DDX5, CD44, ATF3, PLEKHA5, ITGA1, PTPRE, TXNRD1, LHFPL2, AGPAT4, RAB10, UBASH3B, SGMS2, ZC3H12C, DUSP10, WNK1, SPATS2L, MGAT5, SLC7A11, MCTP2, TTC28, NUMA1

Decreased expression (100):
- HSP90B1 (heat shock protein 90 beta family member 1)
- P4HB (prolyl 4-hydroxylase subunit beta)
- FTH1 (ferritin heavy chain 1)
- CXCL8 (C-X-C motif chemokine ligand 8)
- NRG1 (neuregulin 1)
- RBPJ (recombination signal binding protein for immunoglobulin kappa J region)
- MRPS6 (mitochondrial ribosomal protein S6)
- PLIN2 (perilipin 2)
- PTMA (prothymosin alpha)
- ZFP36L1 (ZFP36 like 1 zinc finger CCCH-type)
- CYP1B1 (cytochrome P450 family 1 subfamily B member 1)
- GAPDH (glyceraldehyde-3-phosphate dehydrogenase)
- STC2 (stanniocalcin 2)
- PTGS2 (prostaglandin-endoperoxide synthase 2)
- POTEF (POTE ankyrin domain family member F)
- CADM1 (cell adhesion molecule 1)
- GOLGA4 (golgin A4)
- VIM (vimentin)
- S100A6 (S100 calcium binding protein A6)
- TMEM165 (transmembrane protein 165)
- IFI27 (interferon alpha inducible protein 27)
- HILPDA (hypoxia inducible lipid droplet associated)
- HMGA1 (high mobility group AT-hook 1)
- NDRG1 (N-myc downstream regulated 1)
- PABPC1 (poly(A) binding protein cytoplasmic 1)
- P4HA1 (prolyl 4-hydroxylase subunit alpha 1)
- PHLDA1 (pleckstrin homology like domain family A member 1)
- SPDYA (speedy/RINGO cell cycle regulator family member A)
- RPS6 (ribosomal protein S6)
- PDIA3 (protein disulfide isomerase family A member 3)
- TMSB10 (thymosin beta 10)
- HSP90AB1 (heat shock protein 90 alpha family class B member 1)
- CANX (calnexin)
- SOD2 (superoxide dismutase 2)
- AKAP9 (A-kinase anchoring protein 9)
- LOC102724023 (glutamine amidotransferase class 1 domain containing 3B)
- ARID4B (AT-rich interaction domain 4B)
- CEP350 (centrosomal protein 350)
- APLP2 (amyloid beta precursor like protein 2)
- ERO1A (endoplasmic reticulum oxidoreductase 1 alpha)
- SRP54 (signal recognition particle 54)
- FOSL1 (FOS like 1, AP-1 transcription factor subunit)
- RPL35A (ribosomal protein L35a)
- RABGEF1 (RAB guanine nucleotide exchange factor 1)
- ZCCHC7 (zinc finger CCHC-type containing 7)
- ENO2 (enolase 2)
- ASH1L (ASH1 like histone lysine methyltransferase)
- WASF2 (WASP family member 2)
- HDGF (heparin binding growth factor)
- SCD (stearoyl-CoA desaturase)
- RPS20 (ribosomal protein S20)
- BIRC3 (baculoviral IAP repeat containing 3)
- CSGALNACT2 (chondroitin sulfate N-acetylgalactosaminyltransferase 2)
- HM13 (histocompatibility minor 13)
- LRRC23 (leucine rich repeat containing 23)
- IGFBP3 (insulin like growth factor binding protein 3)
- VEGFA (vascular endothelial growth factor A)
- CFB (complement factor B)
- SUCO (SUN domain containing ossification factor)
- S100A9 (S100 calcium binding protein A9)
- RACK1 (receptor for activated C kinase 1)
- PDIA6 (protein disulfide isomerase family A member 6)
- MON2 (MON2 regulator of endosome-to-Golgi trafficking)
- BIRC6 (baculoviral IAP repeat containing 6)
- RASSF8 (Ras association domain family member 8)
- TTC3 (tetratricopeptide repeat domain 3)
- KDM5B (lysine demethylase 5B)
- GLG1 (golgi glycoprotein 1)
- LOX (lysyl oxidase)
- POU2F2 (POU class 2 homeobox 2)
- ZNF292 (zinc finger protein 292)
- COG6 (component of oligomeric golgi complex 6)
- GBE1 (1,4-alpha-glucan branching enzyme 1)
- CALR (calreticulin)
- CTSD (cathepsin D)
- GNAS (GNAS complex locus)
- HSPB1 (heat shock protein family B (small) member 1)
- HIPK2 (homeodomain interacting protein kinase 2)
- GFPT1 (glutamine--fructose-6-phosphate transaminase 1)
- INTS6 (integrator complex subunit 6)
- SEC31A (SEC31 homolog A, COPII component)
- CALU (calumenin)
- TRAM1 (translocation associated membrane protein 1)
- LCORL (ligand dependent nuclear receptor corepressor like)
- FOSB (FosB proto-oncogene, AP-1 transcription factor subunit)
- PGM3 (phosphoglucomutase 3)
- PKM (pyruvate kinase M1/2)
- CDCP1 (CUB domain containing protein 1)
- B2M (beta-2-microglobulin)
- RPL28 (ribosomal protein L28)
- FRY (FRY microtubule binding protein)
- HMGB3 (high mobility group box 3)
- RPS12 (ribosomal protein S12)
- POLR2A (RNA polymerase II subunit A)
- PFN1 (profilin 1)
- AHRR (aryl hydrocarbon receptor repressor)
- FTL (ferritin light chain)
- ARF4 (ARF GTPase 4)
- ATN1 (atrophin 1)
- USP15 (ubiquitin specific peptidase 15)

Gene set: Minodronic acid_SW 900
Minodronic acid perturbation in SW 900 cell line (Tahoe Therapeutics)
